Organism: Homo sapiens
Source: Enrichr library LINCS L1000 Chem Pert Consensus Sigs
Set type: genes differentially expressed after treatment with a drug or compound
Resource: https://maayanlab.cloud/sigcom-lincs/#/Download

Up-regulated or higher (242):
AASS, ACTC1, AHNAK2, AKR1B10, AKR1C1, AKR1C2, AKR1C3, ALDH1A1, ALDH3A1, ALDH3A2, ANXA3, APOLD1, AQP3, ARHGDIB, ATP1A1, B4GALT6, BCL11B, BHLHE41, CALML3, CALML5, CASP10, CAV1, CAV2, CBR3, CCNG2,
CD320, CD38, CD40, CD55, CD99, CDH1, CDH5, CDK16, CDKN1A, CFLAR, CHAC1, CLCA2, CLCA4, CLIC3, COG2, COX6B1, COXFA4L2, CRCT1, CRLF3, CRYBG1, CSGALNACT1, CSTA, CSTB, CTNND1, CTSE,
CWH43, CYP26B1, CYTIP, DAPK1, DCLK1, DES, DHDDS, DHRS2, DHRS3, DHRS9, DNM1L, DSC3, DSG1, DSG3, DSP, DUOX1, EHBP1, EIF5A, ELOVL4, ENO2, ENOPH1, ERG, EVL, FABP7, FAM13A,
FLG, FLNB, FOXD1, FXYD3, FXYD5, FZD5, GJA1, GLS, HES1, HILPDA, HK2, HLA-DQA1, HMG20B, ICAM2, IL1R2, INSR, IPO13, ITGA6, IVL, JADE1, JAK1, JCAD, JCHAIN, KDM7A, KLK11,
KRT1, KRT13, KRT14, KRT15, KRT16, KRT17, KRT5, KRT6A, KRT6B, KRT7, L1TD1, LAPTM5, LIN28A, LIPG, LPCAT1, LPIN1, LY6D, LYPD3, LYZ, MAL, MALL, MAP2K5, MCAM, ME1, MEOX2,
MTUS1, MZB1, NANOG, NDUFA7, NEFH, NMB, NPY1R, NR3C1, NRCAM, NRN1, NSDHL, NT5DC2, OPHN1, ORC1, PCSK2, PERP, PI3, PIM2, PKP1, PKP3, PLA2G2A, PLBD1, PLCB3, PLPP3, POLR1D,
POU2AF1, POU5F1B, PPL, PREB, PSCA, PSMD10, PWP1, PXN, QPCT, RAG1, RCHY1, REG1A, RERE, RHCG, RHOH, RNASE6, RNF167, RNF44, RPS4Y1, RREB1, S100A11, S100A14, S100A2, S100A7, S100A8,
S100A9, S100P, SC5D, SCD, SCD5, SCEL, SDC1, SELE, SEMA3G, SEMA4D, SERPINB3, SERPINB4, SERPINB5, SERPINE2, SFN, SH3BGRL3, SLC18A2, SLC2A3, SLC6A14, SMAD7, SOX15, SPINK5, SPINT1, SPINT2, SPRR1A,
SPRR1B, SPRR2B, SPRR3, SSR4, ST6GAL1, STK39, STOM, SUN1, TACSTD2, TCF12, TCTN2, TENM1, TENT4A, TES, TGFA, TIMM17B, TINAGL1, TIPARP, TKT, TMEM100, TNFRSF10B, TP63, TPSB2, TRAF3IP2, TRAT1,
TRIM16, TRIM29, TRIM36, UBA1, UPP1, UXT, VAT1, VDAC1, VLDLR, VWF, WNK1, XPO7, ZBED2, ZHX2, ZNF185, ZNF217, ZNF423

Down-regulated or lower (249):
ACSL5, ADAM19, ADGRE5, ADH1B, AIM2, AK5, AKAP12, ALB, ALDH1A3, ALDOB, ANO1, ANXA6, APOBEC3B, APOD, AR, ARPC1B, ASPN, ASS1, ATP2B1, AZGP1, BAG2, BBOF1, BCHE, BMP4, BST2,
BTG3, BZW2, C1RL, C4BPA, CA2, CADM1, CCN1, CCN2, CCNE2, CCT6B, CD36, CDH11, CHMP6, CIRBP, CLEC11A, CMTM6, CNN3, COL10A1, COL11A1, COL4A5, COL5A1, COL5A2, COLEC12, COTL1, CRABP1,
CTSC, CXCL2, CXCL3, CYBRD1, DCAF6, DCBLD2, DENND1B, DHRS7, DKK1, DKK3, DLK1, DNAJB1, DNAJC12, DSE, DST, DUSP2, DUSP22, E2F2, EDN1, EDNRA, EFHC1, EGR1, EGR2, EGR3, ENC1,
ENDOD1, ENPP1, ESR1, FABP1, FABP4, FBXO41, FEZ1, FGF1, FLT3, FOLR1, FOSB, FXYD6, G3BP1, GABRP, GALNT1, GALNT10, GALNT3, GALNT6, GLIPR1, GOLIM4, GREM1, GSN, GSTA1, GSTM3, GUCY1A1,
GULP1, HAUS3, HOXA5, HS2ST1, HSPA2, HSPH1, IFI35, IFI44, IFI44L, IFI6, IFIT1, IFITM3, IGFBP2, IL17RB, IL17RC, IL7R, INHBA, INPP5A, ISG15, IZUMO4, KCNK5, KDELR3, KLF9, KMO, LAP3,
LEPROT, LGALS1, LONP2, LRRC15, LSM5, LTF, LY6E, MAMLD1, MAOB, MEIS1, MEST, MFAP3L, MGP, MICAL2, MMP11, MMP19, MT1F, MT1G, MX1, MYO6, NCALD, NECTIN3, NES, NETO2, NME5,
NRGN, NRIP3, NT5E, NUPR1, OAS2, OLFML2A, OXTR, P4HA1, PALLD, PAPSS2, PBLD, PCDH9, PCK2, PCOLCE, PDGFC, PDGFD, PDGFRA, PDLIM3, PDP1, PDZD2, PEG10, PIGB, PIK3R1, PIP, PLAT,
PLAU, PLEKHB1, PLEKHF2, PLK2, PLPP2, PNMA8A, POSTN, PPIF, PRKCA, PROM1, PRPF4, PRPS2, PRSS21, PTGS2, PTN, PTP4A3, PTX3, PXDN, QDPR, RAP2A, RBP1, RCAN2, RGS4, SCGB1D2, SCGB2A1,
SCGB2A2, SELENBP1, SEMA3C, SERPINA1, SERPINA3, SERPINI1, SFRP1, SFRP4, SGCE, SH3TC1, SIRT3, SLC12A2, SLC26A2, SLC31A2, SLC39A8, SLIT2, SMURF2, SNAI2, SOSTDC1, SOX9, SPRY2, STX18, SUPV3L1, SYT1, TBX2,
TCN1, TESC, THBS1, THBS2, THBS3, TIMP1, TMEM14A, TMEM158, TNIK, TRPS1, TUBB6, TWIST1, TYMS, UBR7, UGT2B15, UGT2B28, VCAM1, VNN1, VTCN1, WIPI1, WT1, ZBTB35, ZBTB38, ZBTB43

Gene list: KISS1R ALARIN
